# LJP006 LNCAP 24H-PHA-793887-3.33

Organism: Homo sapiens
Source: Enrichr library LINCS L1000 Chem Pert
Set type: genes differentially expressed after treatment with a drug or compound
Resource: https://clue.io/

Up-regulated or higher (72):
- ABAT (4-aminobutyrate aminotransferase)
- AMDHD2 (amidohydrolase domain containing 2)
- CD47 (CD47 molecule)
- CD9 (CD9 molecule)
- CDKN1A (cyclin dependent kinase inhibitor 1A)
- CFB (complement factor B)
- CHI3L1 (chitinase 3 like 1)
- COL4A5 (collagen type IV alpha 5 chain)
- CPE (carboxypeptidase E)
- CTTN (cortactin)
- CYB5R1 (cytochrome b5 reductase 1)
- DHRS2 (dehydrogenase/reductase 2)
- DNAJC12 (DnaJ heat shock protein family (Hsp40) member C12)
- DNAJC6 (DnaJ heat shock protein family (Hsp40) member C6)
- EFNB2 (ephrin B2)
- EGR2 (early growth response 2)
- EGR3 (early growth response 3)
- EPHB2 (EPH receptor B2)
- ERBB4 (erb-b2 receptor tyrosine kinase 4)
- F13A1 (coagulation factor XIII A chain)
- FGG (fibrinogen gamma chain)
- FOSL2 (FOS like 2, AP-1 transcription factor subunit)
- GAB2 (GRB2 associated binding protein 2)
- GBP1 (guanylate binding protein 1)
- GDE1 (glycerophosphodiester phosphodiesterase 1)
- H1-2 (H1.2 linker histone, cluster member)
- H2AC6 (H2A clustered histone 6)
- H2BC21 (H2B clustered histone 21)
- H2BC5 (H2B clustered histone 5)
- HOPX (HOP homeobox)
- HSPB8 (heat shock protein family B (small) member 8)
- IER5 (immediate early response 5)
- IFI27 (interferon alpha inducible protein 27)
- IGFBP3 (insulin like growth factor binding protein 3)
- IL32 (interleukin 32)
- ILK (integrin linked kinase)
- IRF7 (interferon regulatory factor 7)
- JAG1 (jagged canonical Notch ligand 1)
- KLK5 (kallikrein related peptidase 5)
- KRT18 (keratin 18)
- LDOC1 (LDOC1 regulator of NFKB signaling)
- LGALS8 (galectin 8)
- LPIN1 (lipin 1)
- MAF (MAF bZIP transcription factor)
- MAGEA3 (MAGE family member A3)
- MAGEA6 (MAGE family member A6)
- MICAL2 (microtubule associated monooxygenase, calponin and LIM domain containing 2)
- MIR22HG (MIR22 host gene)
- MSLN (mesothelin)
- NEBL (nebulette)
- NPC1 (NPC intracellular cholesterol transporter 1)
- NR3C1 (nuclear receptor subfamily 3 group C member 1)
- OSBPL10 (oxysterol binding protein like 10)
- P4HA2 (prolyl 4-hydroxylase subunit alpha 2)
- PDLIM5 (PDZ and LIM domain 5)
- PGC (progastricsin)
- PLA2G2A (phospholipase A2 group IIA)
- RASSF2 (Ras association domain family member 2)
- RBP1 (retinol binding protein 1)
- RNASE1 (ribonuclease A family member 1, pancreatic)
- SCG5 (secretogranin V)
- SPINT1 (serine peptidase inhibitor, Kunitz type 1)
- STK38L (serine/threonine kinase 38 like)
- TGFBI (transforming growth factor beta induced)
- TGM2 (transglutaminase 2)
- TLE1 (TLE family member 1, transcriptional corepressor)
- TLR4 (toll like receptor 4)
- TNFRSF1B (TNF receptor superfamily member 1B)
- TNFRSF21 (TNF receptor superfamily member 21)
- TPP1 (tripeptidyl peptidase 1)
- TYMP (thymidine phosphorylase)
- WT1 (WT1 transcription factor)

Down-regulated or lower (158):
ESPL1, MCM5, CCNA2, LSM2, NPR3, KIFC1, LBR, CAV1, RAD51, HMG20B, ATF5, TMPO, PLK1, GTSE1, CDT1, TMEM47, PLAC8, BIRC5, USP1, PTTG1, HJURP, RFC3, FOXM1, APOBEC3B, MYBL1,
CDCA4, MYBL2, CCNB2, CSRP2, CDKN3, RNASE4, RFC4, CDC20, EIF4EBP1, NCAPG2, H4C3, HMGB2, RMI1, DEK, CEP55, UAP1, BUB1, ATP5MC2, PIMREG, GINS1, BRCA1, SPC25, DCK, HNRNPA1, TRMT5,
MCM7, PRC1, CDC6, RNASEH2A, SMC2, KIF18B, TUBB, CDCA3, ANP32E, E2F2, CDK2, MCM3, TMSB15A, MCM2, ASPM, SLC2A4RG, LMNB1, CRTAP, PBK, NCAPG, NTS, CCNE2, CENPF, DDIT4, RACGAP1,
DLGAP5, POLE3, DHFR, SHCBP1, RRM2, CENPU, MDK, DSCC1, SEPHS1, PA2G4, KIF20A, CAV2, ZWINT, ATAD2, TACC3, CENPN, KIF4A, NDC80, ASF1B, RANBP1, RAD51AP1, MCM4, RFC2, PCNA, FXYD5,
CASP8AP2, CYBA, HMMR, TK1, TCN1, NQO1, PLK4, NEMP1, MCM6, KIF23, CDC45, CXCL5, STMN1, DNMT3B, GINS2, TOP2A, TTK, CDK1, NEK2, MSH2, UBE2C, ZWILCH, DEPDC1, CDC25A, FEN1,
FBXO5, NUSAP1, MELK, CNN3, PRIM1, NETO2, EXO1, TPX2, H2AZ2, KIF11, PCLAF, CENPA, NUP93, DTL, TFPI2, MAD2L1, MKI67, HMGB1, POLE2, KIF15, CKS1B, MCM10, FANCI, SIVA1, DNAJC9,
H2AX, NCAPD3, MSH6, SMC4, ECT2, TYMS, DONSON, HELLS
